PI4K2A
Homo sapiens, Harmonizome dataset LINCS L1000 CMAP CRISPR Knockout Consensus Signatures

phosphatidylinositol 4-kinase type 2 alpha. Phosphatidylinositolpolyphosphates (PtdInsPs) are centrally involved in many biologic processes, ranging from cell growth and organization of the actin cytoskeleton to endo- and exocytosis. PI4KII phosphorylates PtdIns at the D-4 position, an essential step in the biosynthesis of PtdInsPs (Barylko et al., 2001 [PubMed 11244087]).[supplied by OMIM, Mar 2008] (NCBI Entrez Gene Database, 55361)

Link: https://ncbi.nlm.nih.gov/gene/55361
Set type: gene perturbation
Association: gene-gene associations by differential expression of gene A following perturbation of gene B
Measurement: gene expression by L1000 assay

Increased expression (250):
DLK1, TMT1A, NUSAP1, MAP7, LAMP5, COPS7A, PROM1, FGFR3, HS2ST1, PLK1, CCP110, MYBL1, SLC39A8, PRUNE2, LYZ, SCGB2A1, SERPINI1, ARL6IP1, SEL1L3, CXCL12, DMBT1, EMX2, HEY1, GUCY2C, TNNT1,
CLDN10, MBOAT7, NPTX2, KCNJ16, KRT23, PTK2, PRPF4, SMC1A, SLC22A4, CA2, MCM4, CIT, NRGN, LGALS1, GRB7, GMDS, SEZ6L2, MCUR1, NPTXR, CACNA1A, TFF3, MNAT1, SLC6A8, POLE3, SNAP25,
KCNJ15, LARS1, ALDH5A1, FOXM1, SSX2IP, PRDX2, PIP5K1B, QPRT, SLC17A3, GALNT6, MT1F, CDC20, XIC, ZNF652, RFC5, IMPA2, SH2B2, XYLT1, COL2A1, MPHOSPH9, LMNB1, GTPBP8, SYT1, RAP1GAP2, FTO,
GREM1, ARHGEF9, H1-10, SMARCB1, CXCL14, WFDC1, FABP7, RTN2, PCSK1N, TPI1, SPCS3, SLC15A2, TAPBP, ENO1, LMNB2, SUSD4, ENTPD3, ITM2C, ADM, S100A7, JUND, RNASEH2A, DNMT3B, PLIN2, LMO2,
FASN, DEFA5, ASF1B, DGKZ, RHOB, NPR3, H2AZ2, PPM1H, HSDL2, EEF1A2, SLC27A2, H2AZ1, RAPGEF5, AQP3, FLT3, LRP4, MFAP3L, ACAT2, DCK, SGCG, SLC47A1, GRAMD1C, PCSK1, TYMS, ASPSCR1,
EPCAM, EDN3, TBX3, E2F2, MTERF3, GATAD2A, LY6E, LYPD3, TIMELESS, HELLS, PTTG1, MGAM, HMGB3, LIG1, NUP85, TOMM20, P4HB, HTRA1, ENPEP, IGFBP5, FXN, ATG3, PITPNC1, RANBP1, GTSE1,
CDCA8, KRT5, SNCA, RRS1, U2AF1, RXYLT1, PDZK1IP1, ARID4A, REXO5, MMP3, VDAC1, SV2A, MAZ, CYBA, CA9, ENO3, ASRGL1, ENO2, NSG2, ANP32E, CGA, GGH, LCN2, DDN, SCGN,
RAI14, DNAJC12, BAX, PEX5, MT1H, GINS1, ADCY2, GNAQ, PTPRD, CALML3, ABHD14A, CAMK2N1, PLPPR4, SPINT2, IRAG2, CRYM, THY1, NNMT, SLC2A4RG, COG2, REG1B, TROAP, CD44, UGCG, ABHD18,
HOMER3, TOR3A, STATH, PRR4, TFF1, CADM1, KRAS, CREB3L1, SPATS2, PCCA, SLC6A3, PTK7, KDM5C, CCNE2, GCNT1, UBE2G2, LZTFL1, HMGA1, LY75, FOLR1, SCN3B, LSM4, DKK1, TBL1XR1, FXYD2,
OIP5, OSBPL8, SIPA1L3, ALPL, BEX1, RFNG, MAN1A2, BMP7, CLDN3, BANK1, PTMS, GUCY1B1, UAP1L1, QPCT, NELFCD, PEG3, CCK, MPO, EIF4E, NAA50, BIRC5, STS, MT1HL1, METTL9, SYNJ1

Decreased expression (249):
RPS4Y1, EIF1AY, FIS1, KDM5D, HSPA1A, VSIG4, FGG, AZGP1, PLAT, MS4A4A, DDX3Y, TSPAN8, SOX11, TM4SF1, SEMA3C, DCN, ANXA3, CAV2, CCL20, FOXO1, C1QB, CEACAM6, ITGAM, SNX7, IL1R2,
GULP1, SLPI, EGR2, EGR1, HPGD, ANKRD10, BAD, EFEMP1, TFPI2, MAOA, TRIB3, CCL4, F13A1, CD14, EGR3, SFRP4, LUM, GADD45A, MAFB, ADGRL2, S100A9, EFNA1, IRS2, USP9Y, ABCA1,
AKR1B10, PON3, LGALS3BP, CD163, AKR1C2, CAV1, PHLDA2, RAB38, SCEL, ASNS, FGB, LAMB3, LY96, SLC7A7, CANT1, IGFBP6, CSRP1, TGM2, BCHE, ZNHIT1, GSAP, CELF2, SULT1C2, ACSL1, GIMAP6,
CYP1B1, IGFBP1, PPIC, HNMT, HBP1, FGA, LGR4, H2BC12, CXCL13, KLK2, BST2, MBNL2, FRS2, MFAP5, COL5A2, FXYD5, SAMSN1, MET, MYO6, GBA1LP, MAGEA3, GFPT2, ADH1B, KLF9, JAG1,
NR4A2, WWTR1, PTGER4, GIMAP4, CCL18, IRS1, CD99, UBE2D1, EFNB2, C1QA, ABCA8, HDGFL3, F5, SRPX, CHIC2, PON1, VEGFC, TXNDC9, TPST1, EMP1, KCTD12, ALB, HSPA6, SPINK1, MTUS1,
SERPINA3, ADAM10, FRMD4B, ARG2, SERPINB2, UAP1, KCNK1, COL3A1, ISLR, LGALS4, GATA6, SLC39A14, SLC19A2, SYNM, MS4A6A, GOLM1, FLRT3, CALCOCO2, PARD3, FCGR2A, ZBTB16, FBN1, DUSP2, VAMP5, FXYD3,
USP47, POLR2J, CD151, AREG, MDM2, STK26, SERPING1, IFI16, ALDH1A3, NELL1, STAB1, ATF3, NAMPT, CDK5RAP3, TNFAIP8, CHAC1, PCNA, DUSP4, KIN, ALDH1A1, IQGAP2, GPR183, EMP3, ALOX5AP, CD52,
ELOVL5, CLIC5, PDHX, DHRS7, RAB8B, UCHL1, NCF2, COCH, ZNF410, STEAP1, FBLN1, ALOX5, RARRES2, SLC16A1, PARP4, PWP1, AHNAK2, RNASE1, TP53TG1, H2AC6, JMJD6, RBM5, RGS10, RANBP2, MVP,
PLA1A, TES, TFPI, ZNF277, NT5E, TMEM185B, TDO2, RESF1, CD69, AIM2, INHBE, SETBP1, GPR137B, GOLGA8A, COPB1, IFRD1, BIK, ACSL3, NUPR1, AKR1C1, KLK3, EPB41L3, NIT1, YME1L1, SYNE3,
ME2, GLRX, C5AR1, DCHS1, TRIP12, IL32, PLA2G2A, RIN2, LAMB1, C1orf116, RGL1, MYO5A, MPDZ, LAMA4, MAF, SUN1, TIPARP, CPD, SLCO2B1, SYNPO, TM4SF4, XCL1, FUT8, BMAL2
